MYC KD HUMAN GSE5823 CREEDSID GENE 2226 DOWN
Homo sapiens, ChEA3 benchmark signatures

Content: genes that go down after a single transcription factor is knocked out, knocked down or overexpressed (GEO study)

Genes (307):
ABCC10, ABCC12, ACAT1, ACP4, ACP5, ACRV1, ADAMTS16, ADAMTS20, ADGRG4, AKAP9, ALX1, AMDHD1, AMDHD2, ANGPT1, ANK2, ANKRD18A, ANKS4B, AP3S2, APCDD1L, APOB, APOBEC3C, APOBEC3D, AQP11, ARB2A, ARHGAP6,
ARHGDIG, ARIH2, ARMC12, ARNT, ASCL3, ATF5, ATG4B, ATP2B1-AS1, AZGP1P1, BBS1, BCDIN3D-AS1, BDH1, BECN1, BTBD1, BTBD17, BTG2-DT, C1QTNF9, C8A, CA2, CA4, CALML3, CCDC126, CCDC140, CCN4, CCN5,
CCNT2-AS1, CD53, CDK18, CELA2A, CEP162, CFAP210, CFAP45, CFHR3, CHST13, CNDP1, COPRS, CPA4, CPNE9, CRTC2, CTNNBL1, CTRC, CTSF, CWC15, CXXC1P1, CYP7A1, DACT3, DDX46, DLC1, DYDC1, EFHD1,
ENDOG, ENOPH1, ENPP6, ENTHD1, EPB41L3, EPC2, ERAL1, ERCC5, FAM110D, FAM222A-AS1, FAM27E3, FAM78A, FFAR2, FGFBP1, FGFRL1, FITM1, FKBP6, FMO9P, FOXD2-AS1, FRMD6, FUS, FXYD3, GABRA3, GABRB1, GDAP2,
GFOD1, GJA9, GLE1, GLG1, GLYATL2, GNG3, GPR162, GPR174, GPR88, GTF2H3, GTF3C5, GTSE1, GUSBP2, GUSBP4, GYS2, H1-6, HCG9, HCK, HOXA11, HOXB8, HOXD8, HRK, HSPA5, HSPB8, IAH1,
IFI44, IL17A, IL24, ING5, ISM1-AS1, ITGAE, KBTBD2, KCNJ6, KDM2A, KIF2C, KRT15, KRTAP9-2, KYNU, LACTB, LINC00205, LINC00955, LRAT, LRRC3, LRRC41, LRRC46, MANEAL, MAP3K15, MAX, MCM3, METAP1,
METTL25, MEX3B, MFSD11, MINAR1, MMACHC, MMP24OS, MND1, MROH9, MRPS2, MRPS21, MTHFSD, MYORG, NACA, NBPF12, NCBP2AS2, NCK2, NDUFA8, NDUFA9, NECAP1, NEIL2, NKX1-1, NOP14, NR1I2, NR1I3, NRIP2,
NTN3, NUDT9P1, NUMA1, OR2B6, OR5I1, OR5P3, OVOL2, PAPSS1, PART1, PAX9, PCAT6, PCDH20, PCDHA5, PCDHGC4, PCP4, PCYT1A, PDE1B, PDGFRB, PFDN6, PHF5A, PHYHIPL, PICK1, PKD1, PLAAT3, PLPP2,
PNMA3, POU5F1, PPIL3, PRC1, PRODH, PRRC2C, PRSS3P2, PRSS40A, PUS3, PWWP3B, PYCARD, RAB1A, RAD51, RAD51AP1, RAD9A, RALB, RAPGEFL1, RBAK, RELA, RFPL3S, RHOG, RHPN1-AS1, RILP, RNF168, RNF2,
RPL36AL, RPSA, RRAD, RRAGB, RTBDN, RTN4IP1, RXFP2, RXRB, SAA4, SAAL1, SACK1E, SACS, SBNO1, SCRN1, SERTAD4BP, SETD1A, SF3B4, SGCE, SKIL, SLC15A4, SLC25A21-AS1, SLC25A26, SLC25A5-AS1, SLC37A4, SLC45A1,
SLC6A16, SMKR1, SNAP91, SNORD123, SNPH, SNX20, SOD3, SPANXC, SPOCK1, SPRR2G, SPTBN5, SQOR, ST6GALNAC3, STAM-DT, STK31, STK33, STRAP, STXBP6, SUCLG2, TBC1D10A, TBC1D8, TCP10L, TENM2, TFEB, THOC5,
TLX3, TMC2, TMEM100, TMEM101, TMEM150A, TMEM179, TMEM18, TMEM237, TRPM6, TSPOAP1, TTC21B, TTI2, TUT1, UCMA, UCN, USP27X, USP31, USP51, VCY, VENTXP1, VPS26B, WFDC21P, WWC2-AS2, WWTR1-AS1, YWHAB,
ZBTB2, ZBTB34, ZBTB8A, ZNF385B, ZNF385D, ZNRF2, ZUP1
